Genistein-375 mg/kg in Corn Oil-Rat-Liver-0.25d
Rattus norvegicus, Enrichr library DrugMatrix

Set type: genes differentially expressed in rat or human cells and tissues after a compound
Resource: https://ntp.niehs.nih.gov/drugmatrix/

Up-regulated or higher (308):
Ndufa10l1, Copb2, Ppp1ca, Pbld1, Cox7b, Comt, Orm1, Sult1e1, Gnpnat1, Ctss, Cstb, Rcl1, Gda, Jagn1, Rheb, Slc27a2, Npm1, Sult1b1, Abhd14b, Tram1, Lrp3, Ccdc47, Ttc1, Mrps16, Ppp1cc,
Eef1b2, Ppp2r1b, Ube2f, Serpina11, Mrpl17, Cyb5a, Med25, Cd302, Mtarc2, Prdx4, Stat3, Eif2s2, Psmd11, Glul, Pts, Csde1, Lurap1l, Gabarap, RGD1565157, Txndc15, Dpys, Serping1, Pemt, Cyp2a2, Psme1,
Zeb1, Ipo7, Gstt3, Nit2, Pdia3, Ube2r2, Hand1, Mterf4, Avpr1a, Eif4a1, Chmp5, Pdia4, Cuta, Vtn, Tp53i13, Timm8a1, Adh1c, Prcp, Acsl1, Use1, Ptgr1, Irf7, Minpp1, Eif3g, Serpina3c,
Retsat, Uqcrh, Ap2m1, Wbp2, Tmem126a, Slco2b1, Naxd, Rdh11, Alad, Serpina3m, Psma4, Tyrobp, Glyatl2, Pgam1, Slc40a1, Cmbl, Gjb1, Myh9, Nedd8, Plac8, Polr2i, Tbca, Mtch2, Aif1, Sccpdh,
C9, UGT1A6, RT1-Da, Gc, Hmgb1, Hspa8, Pnp, Polg2, Mat1a, Rraga, Cdh1, Cib1, Ube2l6, Slc38a3, Pon1, Slc25a33, Ctsl, Rbp1, Cavin3, Enpp2, C4bpa, Lamp1, Eif4ebp1, Dio1, Slc37a4,
Mcee, Amacr, Msrb1, Hprt1, Sds, Gadd45gip1, Akr1a1, Golga7, Gstm1, Gsta3, Stmp1, Desi2, Fkbp11, Apoa1, Gamt, Psmb7, Lamtor1, F5, Psma6, Cldn3, Gsta2, Acp2, Clic2, Tmem176a, Btbd2, Cyp1a2,
Fabp7, Cd74, Arap1, Apoa2, Rnf10, Slc22a18, Tmem223, Col18a1, Pxmp4, Icam1, Eef2, Rpl6, Ddx1, C1qa, C1qc, Dpagt1, Slc2a2, Fmo1, Bsg, LOC100910973, Psmg1, Mgat4b, Iah1, Naxe, Rps20,
Lcn2, Zfp354a, Akr7a3, RGD1564906, Reln, Mrps35, Vps29, Tprg1l, Apoe, Hadh, Nr0b2, Tsku, Tpst2, RGD1563521, Nsdhl, C1qb, Plpp3, Uox, Tmem256, Agxt2, Nr1i2, Pigu, Usp2, Farsb, Cdc42,
Srm, Sdf2l1, Akr1d1, Acads, Nit1, Dctpp1, Csad, Creg1, Isyna1, Tns1, Hsd17b2, Slc22a7, Rack1, Gspt1, Nudt21, Plg, Selenop, Scarb1, Arl8b, Degs1, Slc66a2, Kansl2, Ccl6, As3mt, Cdo1,
Dsp, Pgrmc1, Osbpl9, Stat2, Mst1, Vkorc1, Rpl10a, Plbd1, C1h11orf58, Sdc2, Lamtor4, Sar1b, Haao, St3gal6, Cyp17a1, Mgst1, Slc22a1, Gtf2b, Rps19, Pah, C18h18orf32, Serpind1, Npc2, Stard10, Gstt1,
Acta2, Pkp2, Dnajc3, Cox7a2l, Cyp2c11, Psmb10, Canx, Pttg1ip, Slc10a1, Fcna, Babam2, Otc, Rps6, Nupr1, Myadm, Rpl12, Tuba1b, Gemin6, Map2k5, Fcgr3a, Sec11a, Tars1, Cpb2, Pfkfb1, Prkd3,
Arf5, Ephx1, Hmgcr, Ndufb11, Vps25, Pcsk6, Rpl21, Proc, Gck, Cxcl9, Ube2b, Rab11a, Sub1, Cd63, Baat, Urah, Bri3, HSD3B, Pc, Eif2s1, Rpl10, Pkdcc, Fkbp1a, Emc3, Abcc6,
Isca2, Klf9, Psmb3, A2m, Erp29, Ube2z, Mtss1

Down-regulated or lower (292):
Abcb11, Acaa2, Acad8, Acadm, Acly, Acox1, Acox2, Acsl4, Adh4, Adhfe1, Adi1, Adora3, Adra2b, Auh, Ahcy, Akr1c14, Aldh3a2, Aldh6a1, Amfr, Ammecr1l, Ang, Ankrd13c, Anp32a, Aox1, Apoa5,
Apoc1, Arhgef19, Arhgef7, Asgr1, Asic3, Atp5f1a, Atp5f1c, Atp5mc1, Atp5mc2, Atp5mc3, Atp5mf, Atp5po, Bcap31, Bckdhb, Bkgd, Bzw1, C3, C4bpb, Ca3, Capn15, Cbs, Cept1, Cfi, Chchd3, Chpt1,
Chst10, Chtopl1, Churc1, Cisd3, Clpx, Commd5, Cops9, Cp, Crat, Crot, Cth, Ctsf, Cxcl12, Cxxc5, Cyp2c6, Cyp3a18, Cyp3a23-3a1, Cyp51, Cyp8b1, Dapk1, Dcxr, Ddc, Decr1, Depp1, Dhrs1,
Dmgdh, Dnase1l3, Dnpep, Dusp3, Ebpl, Ece1, Echs1, Eci3, Ei24, Eif5, Enpp3, Esd, Faap24, Fabp1, Fads1, Fasn, Fbp1, Fbxo9, Fbxw5, Fetub, Fgb, Fmo3, Fmo5, Ftcd, Fth1,
Fzd5, G0s2, G6pc1, Gars1, Gbe1, Gchfr, Gckr, Gdi2, Ghdc, Gk, Glod5, Gls2, Gnmt, Grhpr, Gsr, Gucy1b2, H1f0, Hacl1, Hadhb, Hal, Hao2, Hhex, Hibadh, Hmga2, Hnrnpm,
Hp, Hrg, Hsd17b10, Hsd17b12, Hsd17b6, Hspa5, Hspb3, Hypk, Ibsp, Inhbe, Inmt, Insig2, Itih3, Itih4, Kank1, Katnbl1, Kcna2, Khk, Lage3, Lamp2, Lcat, Ldha, Ldhal1, Lgals8, Lhfpl3,
Lipc, Lman1, Lman2l, LOC120101643, LOC120102456, Lrpprc, Lypla2, Macrod1, Mag, Mbd3, Mdh2, Mgat3, Mif, Mpc1, Mrpl16, Mrps18b, Mrps23, Mrps5, Msmo1, Ndfip1, Ndufa5, Ndufb7, Ndufb8, Ndufs2, Ndufs7,
Ndufv2, Nfe2l2, Nfib, Nlgn2, Nme2, Nme3, Nptxr, Nr1h3, Nr1h4, Nrep, Numb, Oaf, Osgin1, P4hb, Pabir1, Pacc1, Paics, Pcbp1, Pcca, Pccb, Pck1, Pdia5, Pecr, Peli1, Perp,
Pex13, Pfdn5, Pgap6, Pgk1, Pgrmc2, Phb2, Pklr, Plau, Plbd2, Pnrc1, Pon2, Popdc2, Ppa1, Ppm1a, Ppm1f, Ppp1r3c, Prdx1, Prodh2, Prph, Psma2, Psmd2, Pxmp2, Rad23b, Rai14, Rarres2,
Rbm8a, Rdh7, Rfk, RGD1561181, Rida, Rnase4, Rnf103, Rpl18, Rpl29, Rpl39, Rps11, Rps17, Rps8, Rpsa, Rrp7a, Sc5d, Scn4a, Sdhb, Sdhd, Sec11c, Selenof, Sephs2, Serpina10, Serpini2, Sert1,
Shfl, Slc16a1, Slc25a25, Slc25a30, Slc38a2, Slc6a13, Smad5, Smim14, Smpd1, Snrpel1, Snw1, Spp2, Stac3, Stbd1, Sult1a1, Syt11, Tacr1, Tcp1, Terf2ip, Tgoln2, Tmed10, Tmed9, Tmem183a, Tmub1, Tnfsf12,
Tollip, Tpsb2, Tpt1, Trap1, Tspan12, Tspan31, Ttc13, Txnip, Ugp2, Upb1, Uqcrc2, Vegfa, Vps33b, Vps51, Wbp1l, Zfand6, Zfp36l1
